Organism: Mus musculus
Source: Enrichr library RNAseq Automatic GEO Signatures Mouse
Set type: genes differentially expressed between conditions of a GEO RNA-seq study

Up-regulated or higher (250):
Hmgn1, Hsp90ab1, Timm13, Tnfrsf8, Zc3h12c, Gtf2e1, Yif1b, Lmnb2, Mrpl23, Etfb, Cdca7, Cfap298, Fos, Elp1, Slc1a4, Nucleolin, Kif13a, Lig1, Ephx1, Psmb6, Tsr1, Gcat, Slc43a3, Polq, Ramp1,
Timeless, Eif4a-ps4, Tipin, Sdad1, Pals2, Farsb, Lars1, Gcsh, Ilf2, R3hcc1, Plek, Hspd1, St13, Rrp1b, Mcm5, Mrps10, Rbm17, Gfod1, Ppa1, Ran, U2af1, Ncs1, Atp6v0d2, Las1l, Cinp,
Mars1, Bcat1, Hspa5, Uhrf1, Prmt1, Slc5a3, Sec13, Pes1, Ryk, Jun, Pold2, Rfc3, Mt2, Get4, Fmnl3, Pold1, Ccnb1, Wdr43, Ltv1, Eef1e1, Lmnb1, Mcm4, 9130401M01Rik, Ankrd28, Atp5f1b,
Nup43, Nme1, Cep290, Smyd5, Slc7a5, Mcm7, C1qbp, Rnaseh2c, Nme2, Zfp422, Atf4, Myb, Akap1, Naa12, Iars1, Snrpa1, Rasgrp3, Lyar, Ocrl, Zwilch, Eif4e, Ezh2, Man2c1, Nubp1, Nmt2,
Tars1, Gtf2h4, Rcc2, Ctps1, Nt5e, Polr3e, Tfdp1, Mrps26, Mrto4, Mcm6, Fbl, Trap1, Ybx3, Oxct1, Noc2l, Mt1, Spp1, Atrip, Mcm2, Nars1, Nsun2, Lrig1, Prmt7, Cct3, Ninj1,
Nek6, Tnfsf11, Parp1, Cyc1, Pdia6, Dut, Mcm8, Psmd7, Asns, Pfn2, Clpp, Pum3, Npr3, Rbbp7, Hax1, Prpf31, Htra2, Ddx3y, Nup107, Adgrl1, Egr2, Galnt3, Phb1, Psmb7, Ddx1,
Umps, Stoml2, Yars1, Ppfibp1, Morf4l2, Mrpl17, Plxnd1, Suclg2, Angptl2, Nutf2-ps1, Atp5mc2, Tk1, Eif3g, Pabpc4, Shmt2, Hspa14, Dph7, Slc4a11, Rbp1, Cdc45, Wdr11, Col18a1, Gpd2, Tuba1c, Dnmt3b,
Odc1, RP23-220F20.2, Cpd, Trip13, Gar1, Tmco4, Srgap3, Cnbp, Nup62, Smyd2, Hmgb3, Phlda1, Clpb, Eif2b3, Ssrp1, Ppan, Orc1, Zswim4, Xpot, Gars1, Rbmx2, Fam98b, Ipo5, Mthfd1, Larp1b,
Qdpr, Perp, Psmg1, Rbpj, Ppie, Aarsd1, Traip, Aars1, Slc29a1, Vdac2, Uap1, Rgs16, Rrs1, Pdap1, Sgk1, Marcksl1, Cdca7l, Ldhb, Fh1, Eef1g, Galk1, Carm1, Psat1, Acsf3, Dtl,
Bmyc, Irf8, Cd24a, Eprs1, Idh3a, Plagl1, Pa2g4, Adsl, Pus1, Slc3a2, Slc7a1, Nek4, Hspa9, Hirip3, Rrp15, Serpinb6a, Kdm5d, Ttc39c, Tsen2, Phgdh, Slc39a8, Acadvl, Eno2, Rfc2, Bzw2

Down-regulated or lower (249):
Selplg, Sp100, Abhd4, Zfp983, Rin3, Pld4, Gbp3, Axin2, Hrh2, Ift80, Rnf144a, Irak2, Plac8, Vps37b, B3gnt5, Rbpms, Dyrk1b, Ube2l6, Gramd2b, Scml4, Mylip, Resf1, Socs3, Abcg1, Cables1,
Sema4a, Znrf2, Stk38, Sertad3, Osbpl5, Osbpl3, Pdcd4, Pgpep1l, Pde2a, Klf7, Map3k5, Bmp7, Ube2h, Adamtsl4, Nsd3, Trim12a, Slc28a2, Apbb1ip, Pygm, Rab4a, Cblb, Bsn, Bcl2l11, Inpp5k, Ifi206,
Kmt2c, Elovl5, Selenop, Bach2, Gpr137b, Pik3r5, Slc14a1, Lzts2, Aak1, Tmem229b, Saraf, Ripor2, Orai2, Txnip, Rasa3, Zfp831, H2-T24, Rarg, Hmgb1-ps8, Prrt2, Dipk1a, Tbc1d1, Gbp2b, Fry, Slc28a2b,
Grb7, Zfp467, Rigi, Chst10, Gzmc, Card6, Tbc1d30, Fli1, Ighd, Pde3b, Hmg20a, Pag1, Gna15, Parp14, Evl, Elk4, Sike1, Tut7, Klhl42, Pglyrp1, Irgm2, GM10801, Add3, Tanc1, Crlf3,
Map6, Vcpip1, Irf2, Tnfrsf26, Zfp318, Dgka, Lax1, Slc2a4rg-ps, Osbpl9, AIM1, Sfn, Ecm1, Kdm7a, AB124611, Atf7ip, Tef, Ifi213, Zscan29, Epsti1, Ifih1, Ptgir, St8sia6, Tent5a, Fam117a, Cnot6l,
Narf, Gbp8, Cd7, Itga2, Dnah8, Tor3a, Btg2, Samhd1, Pnrc1, Etfbkmt, Dclk2, Gbp9, Ifitm1, Tle4, Ifi208, Camk2b, Slfn8, Itgb3, St6gal1, Gzmd, Cbx7, Napsa, Gbp4, Madd, Irf7,
Itgam, Tmem71, Pbxip1, Atp8b4, Stat4, Gucy2e, Zfp652, Arhgap25, Gm26992, Hdhd5, Ash1l, Kcna3, Sidt1, Ifi209, Usp28, Tnrc6b, Plxdc1, Ccs, Zfp287, Abhd14b, S1pr1, Syne2, Sh2d1a, Cd244a, Igsf23,
Sesn3, Oas1b, Ifnar1, Kbtbd11, Zfp217, Trim56, Arid4a, Npc2, Nsg2, Vps13c, Impdh2-ps, Nr3c1, Ugcg, 9930111J21Rik2, Lef1, Inpp1, Atp10d, Nipal3, Trim34a, Ssh2, 4930523C07Rik, Arid4b, Rnasel, Peak1, Pced1b,
Kif21b, Tnfrsf22, GM10800, Tmem63a, Lrrc8a, Myo6, Zfp169, Cfap91, Abcg3, Kdm6a, Arhgef18, Zbtb42, Macf1, Zfp53, Tcf7, Klf2, Ggt1, Nrbp2, Ypel3, Frmd5, Dock11, Gbp7, Mcl1, Ulk1, Pitpnc1,
Ankrd44, RP24-560O24.2, Tmem64, Qprt, Kdm5b, Mndal, Trim5, Fcho2, Irf9, Vmp1, Prkcq, Ctsf, 9930111J21Rik1, Smad5, Cyria, Prr5, Nin, Stat2, Usp18, Slamf6, Tcp11l2, Gm11346, Klrk1, Iqgap2

Gene list: Crispr Non-Canonical Nucleosome Baf GSE129846 4
Study: GSE129846
